Set: Perturb_9019_KD_FOXD1_SRP132362
Species: Homo sapiens
Database: Harmonizome dataset PerturbAtlas Signatures of Differentially Expressed Genes for Gene Perturbations
Description: KD perturbation targeting FOXD1 in Human mesenchymal stem cells (MSCs) cell line (Study accession: SRP132362) (PerturbAtlas)
Set type: gene perturbation
Association: gene-gene perturbation associations by differential expression of gene A following perturbation of gene B
Measurement: gene expression by RNA-seq

Increased expression (100):
PRDX4 TGFBR2 CD151 SDF4 BSG HEXB TGFBI PGAM1 SLC16A3 HIF1A P4HA2 WSB1 PLK2 CDKN1A NABP1 PRSS23 CCDC80 ENC1 VEGFA P4HB MYL9 PRPS1 GRN FN1 P4HA1
LAMC2 GAS6 HAPLN1 SAT1 LENG8 GSN SRPX PGRMC2 THBS1 NOMO1 HTRA1 CD46 MAP1LC3B ATP6AP2 SERPINE1 SERPINE2 DCBLD2 NDST1 PALM2AKAP2 ACTG2 BNIP3 SARAF MVP LDHA APLP2
TIMP1 OGT HM13 PGK1 CPA4 SERINC1 SERINC3 ITM2B MAMDC2 DKK3 PLAU DAB2 PVR COL1A2 SERPINB7 GLIPR1 GPC1 CHPF PAM RGS5 CTSB PLD3 ITGB5 LRP1 PLAT
PSAP LAMP1 BNIP3L ANKRD1 DLG1 TMEM158 TGM2 CAST BCAP31 ANGPTL4 ANPEP JUN CERCAM PLOD1 LRPAP1 IGFBP2 IGFBP3 IGFBP7 IGFBP5 MFGE8 KRT18 TMEM59 QSOX1 PLOD2 SPARC

Decreased expression (100):
KIF22, CDC45, PKMYT1, CCNB2, H1-0, ASF1B, SACK1D, CDH6, FAM167A, POLA1, MCM10, CHTF18, TIMELESS, FBXO5, PLK4, DBF4, SGO2, SHCBP1, KIF20B, BUB1B, EPS8, CXCL8, UBE2T, VRK1, MYBL2,
SCARA3, SPC25, SPC24, MDK, HJURP, TTK, NDC80, WDR62, ESCO2, PHF19, FKBP5, IQGAP3, TRIP13, SOCS2, ESPL1, CDC6, TNFSF13B, DEPDC1, CDK2, MIS18BP1, CDKN2C, ORC6, MRPL36, GINS2, PDE4B,
CIP2A, MAD2L1, CEMIP, ADARB1, KISS1, PKIA, RFC4, TROAP, KNL1, SYNE2, RAD51AP1, RELN, CDCA8, CDCA5, PIMREG, SKA1, SKA3, BTG3, FANCG, FANCI, CPXM1, KNTC1, CDCA2, CDCA3, GTSE1,
SULF1, CENPK, CENPU, EZH2, MDFI, SPAG5, HIC1, NPTX1, PTGS2, GMNN, KIF2C, PSRC1, KIF15, KIF14, GULP1, AURKB, KIF4A, NCAPH, PDGFA, KIF18A, KIF18B, CKAP2L, TCF19, HMMR, BRCA1
